# Shortening Half-Life Ability Toxicity GSE122072 2

Organism: Mus musculus
Source: Enrichr library RNAseq Automatic GEO Signatures Mouse
Set type: genes differentially expressed between conditions of a GEO RNA-seq study

Up-regulated or higher (250):
Dbi, Klf6, Kdr, Rps6ka1, Cndp1, Me1, Setdb2, Dcxr, Hspa5, H2bc6, Scamp2, Bmpr1b, Suclg2, Itgb2, Efemp2, Ctsl, Kcnj14, Clec7a, Pdia6, Ctsh, Ctsz, Lars1, Scara3, Zfp97, Il13ra1,
Ggh, Itgb1, Tlr13, Tmem123, Kcnj13, Cpq, Kcnk10, Nqo2, Crot, Tnfrsf11b, Hexa, Ednrb, Colec12, Acot5, Cln5, Tspan33, Inka1, Tipin, Snx5, Tyrobp, Pdlim4, C3ar1, Enpp2, C1qb, Ostf1,
Rnase4, Lilrb4a, Slc1a3, Slc7a7, Tcn2, Lgals3bp, Plcd4, Glod4, Cd68, Tmem106c, Upp1, Msn, Aqp4, Cd14, Akr1b10, Lxn, Nfatc1, Phlda3, Ch25h, Ccng1, Gna13, Krt18, Aldh1l1, Serpina3n, Nfe2l2,
Galnt2, Rnaset2b, Prim1, Dysf, Gpr183, Gstm4, Sdf2l1, Chi3l1, Abhd4, Lyz2, Depdc7, Pawr, Fcgr3, Plekhf2, Zfp869, Cetn3, Igfbp2, Nat1, Mcur1, Tpm4, Slc14a1, H2-K1, Clu, P2ry13, Ephx1,
Bcl2a1b, Atp1b3, Gas6, Lgals3, Prcp, Gm10123, Fgd2, Ctsc, BC026585, Eef1akmt2, Col3a1, Gm2a, Gfap, Sdc4, Mapkapk3, H1f0, Slc11a1, Sqor, Gem, Pdia4, 2810459M11Rik, Emp3, Sprr1a, Amacr, Osmr,
Ugt1a6a, Renbp, Parp2, Mapkapk2, Gm13394, Lyn, Dnajc9, C4b, Pgpep1, Tgfbr2, Atf3, Rbm43, Cmtm7, Arhgap25, Slfn9, Gpr65, Gpnmb, Itgb5, Apoe, Entpd1, Ifitm2, Pla2g7, Tnfrsf19, B2m, Ctsd,
Ddo, Asnsd1, Atp2a3, H2-D1, Cd74, Pomp, C1qc, Rab29, Rcbtb2, Spp1, Anxa5, Ifnar2, F11r, Arrdc4, Grap, Asah1, Cd38, Cmtm6, Man2b1, Myl12a, Slc2a12, Angptl2, Slc1a5, Sat1, Gsdmd,
Gch1, Trim47, Prdx6, Phyh, Zup1, Vav1, Pla2g4a, Arpc1b, Hexb, RP23-145I16.3, Angpt2, Odc1, Hacl1, Cd44, Anxa3, Msr1, Gna14, Stk3, Nfam1, Cd72, Nedd9, H1f2, Apobec1, Trem2, Pon2,
Igkc, Tmem219, Plin2, Slc16a9, Pamr1, Ftl1, P2ry6, Pdia3, Ly86, Cryba4, Pm20d1, Hnrnpf, Stom, Tifab, H2bc23, Lap3, Nxt1, Anxa2, Acads, Lamp2, Plek, H3f3b, Pros1, Lpin3, Cnn3,
Ccl3, Rhod, Pik3ap1, Dapp1, Cd9, Gjb2, Rras, Sulf1, H4c9, Unc93b1, Scpep1, Fuca1, Mob1a, Tmem119, Pdk4, Lpar6, Cnr2, Cd300c2, Laptm5, Ppcs, Ctss, Cd83, Cd34, Adgre1, Vamp8

Down-regulated or lower (250):
E530001F21Rik, Kcnab3, Rpl30-ps9, Tmem86b, Gapdh-ps16, Tmprss9, Elfn1, Sec31b, Gm7340, Gvin1, C030048H21Rik, Tfap4, Gm28035, 3110053B16Rik, D7Ertd443e, Fhod3, Dnajc17, 7530416G11Rik, Dlk2, Ngfr, Coro6, L3mbtl1, AF529169, Nrarp, Gm7206,
Aqp7, Gm43850, Sec61g-ps2, Gcnt4, Msi1, Pi16, H2ac19, Gm10146, Gm13303, Pkhd1l1, Gm4134, Trpc5, Myo18b, Plag1, Itga10, Serac1, 4933402D24Rik, Gm12693, Ptprh, GM26602, Ndst4, Kcnh6, Gm2163, Eln, Myo16,
Gm13341, Pcdhga9, Tdrd6, Dagla, Gm28557, Ppp1r2-ps4, Gm16184, Mef2d, Rpl36a-ps3, Gm14586, Ghrl, Hrh3, Tnfsf15, Gpr63, Vax2, RP23-453P1.2, Gm7367, Rell2, Prdm16, Oacyl, mt-Nd3, Wnk2, Caskin1, Cyp2t4, Gm13683,
Gm11841, GM28046, Hdx, Rnf217, Fam107a, Insyn2a, Rxfp3, Kcnj3, Cit, Cnnm2, Gm42878, Gm28551, Cpt1b, Zfp526, Zic2, Gm16503, Gm13611, Krtcap3, Gm5931, Plk-ps1, Kif5a, Tmem267, Mfsd2b, Oprm1, Brd8dc,
Vwa5b2, Sipa1l3, Mast1, Gm13071, Csnk2a1-ps3, Nanos2, Gucy2e, Rhox8, Kcng3, Acer1, Trim72, Gm38356, Cc2d2b, Npff, Plcxd2, Tpm3-rs7, Slitrk1, Unc5d, Cdnf, Adam23, Icam4, Mdfi, Gm2427, Slc30a2, Sertm1,
Gm9311, Ccdc63, Tmem239, RP23-313J14.7, Cacna1f, Slc6a11, Gm16044, Camk4, Mpp2, Pcdhga10, Smad9, AA986860, Hal, Rasgrf2, Phospho1, Mrtfa, Gm8956, Foxo4, Tmcc1, Gm12928, Fndc1, Zscan25, Bak1, Ppp1r13l, Klhl34,
Shisal1, Zfp1009, Gm43442, Hs6st3, Ccdc73, Adam11, Nectin1, Thpo, Itgbl1, Kcnk9, Rho, Etv4, Muc3a, Slc24a4, mt-Co3, Hmgn2-ps1, Pcp2, Kdg4-ps2, Gli1, Clcn1, Gm5124, Ca15, Il17re, Zdhhc22, Rps25-ps1,
Spata31f1a, Lrrn4, Gm20691, Aifm3, Ccdc188, Hapln3, Has3, Gngt1, Cnnm1, Fcer2a, Zdhhc8, Gm6136, Onecut2, Rdh16, Atxn7l2, Pdp2, Cox6c2, Barx2, Tex15, Dchs2, Gm18609, D630044L22Rik, Kcnj11, Padi3, Aspdh,
Mtss2, Fam78b, Plppr2, Tle2, Slc39a2, 2900026A02Rik, Frem2, Kcna2, Zim1, Gm13690, Ubap1l, Usp29, Nphp4, Prima1, Gm11346, Cyp26b1, Gm8741, Cbln3, Rps2-ps10, CR974586.1, Fosl1, Zbed6, Tex9, 4930503L19Rik, Ybx2,
Prrt4, Prickle4, Tgm7, Asic3, Nkx2-1, Kctd4, Skida1, Gm9974, Ppp1r3e, Cntfr, Mamdc4, Sez6l, Gm14042, Nr2f1, Mroh2a, Ap2m1-ps, Adam1b, Fndc8, Gm12912, Gm9531, Gm9726, Myo5c, Pde4a, Apol7b, Ccl28

Study: GSE122072
